Zileuton_NCI-H2030
Homo sapiens, Harmonizome dataset Tahoe Therapeutics Tahoe 100M Perturbation Atlas

Zileuton perturbation in NCI-H2030 cell line (Tahoe Therapeutics)

Set type: drug perturbation
Association: gene-drug perturbation associations by differential expression of gene following drug perturbation
Measurement: gene expression by RNA-seq

Increased expression (100):
GRAMD1B PM20D1 PDE4D GAPDH AKAP12 FTH1 TM4SF1 PITPNC1 ERRFI1 DOCK4 SEMA3C DOCK5 VMP1 TBC1D8 PTP4A1 PDE8A STAT3 MCL1 BIRC3 NNMT CYP24A1 USP34 ATXN1 ATP11A HIVEP2
OSMR CFDP1 RPL4 WWOX NCEH1 EDIL3 MKI67 PRKCE HSPA8 ELL2 BMP6 LANCL1 UBASH3B KIAA0319 NTN4 TTC28 TOP2A SNX14 NR4A2 PTPRM FNDC3B CENPF IGF1R HERC1 JMJD1C
TAF15 TFPI CMIP SCAF8 DGKD ZSWIM6 MAP3K20 NPC1 CENPE PFKP RB1CC1 WDPCP IGF2BP3 EXOC6B MFF FAM107B WDR59 DNAJC1 SMOC1 ARL5B RFWD3 MAP4K3 EEF1A1 BRWD1 AGAP1
ARID1B KYNU PDLIM5 DLGAP5 KMT2C NF1 PRKD1 SMYD3 DYNC1H1 GAN ZCCHC7 FAM3C TCIM TNFAIP8 MGAT5 VPS13B DHRSX UACA FHL2 HUWE1 PPFIBP1 PPP6R3 IMMP2L CBFB PTBP2

Decreased expression (100):
HSPA5, HSP90AA1, ROBO2, HSP90B1, ERO1A, MKLN1, PABPC1, FTL, RPS4Y1, RBM39, ZNF292, ZFAND3, ANKRD11, HSP90AB1, HNRNPC, HNRNPU, PTMA, PARD3, AP2B1, RPL23, NRG1, YBX1, IGF2, RBM25, RLF,
ANXA1, USP3, PLOD2, RAD21, PDIA3, HMGA1, BHLHE40, TFG, RBM8A, TRA2A, CYRIB, NPM1, EIF1, KMT2E, PUM1, RPL37A, PAWR, JUN, CALR, PPP2R2A, GARS1, FOSB, EIF4A3, IER3, MAP4K5,
CTNNB1, PDIA6, STC1, RAB7A, RAB1A, IST1, YBX3, UGCG, PTK2, TMSB10, DDIT4, HIF1A, PSMD14, WDR43, PKM, DCAF5, FLNB, HNRNPA2B1, APP, THBS1, SMURF2, RPS6, WAC, PCBP2, CAVIN1,
MTMR3, IFRD1, YWHAE, NEGR1, SRRM1, NOP58, RSRC2, IGFBP4, KCNMA1, RNF145, EWSR1, TMEM87A, LMNA, SLC38A1, MSRB3, TPM3, ZNF207, PPP1R15A, FUS, RPL36, BTBD7, KCNQ5, CLU, MTF2, HMGB1
